# 3d HCB

Organism: Rattus norvegicus
Source: Enrichr library TG GATES 2020
Set type: genes differentially expressed in rat or human cells and tissues after a compound
Resource: https://toxico.nibiohn.go.jp/english/

Genes (506):
2610008E11Rikl, Abca8, Abcb1a, Abcc3, Abcg8, Abhd2, Abhd5, Acadsb, Acer2, Acot2, Acot3, Acy3, Adamts6, Adgre1, Adgrf5, Adh4, Agl, Aif1, Akap8l, Akip1, Akr1c8, Akr1d1, Akr7a3, Alas1, Alas2,
Aldh1a1, Ammecr1l, Angpt2, Ankrd13d, Anks4b, Ano7, Anxa7, Ap1ar, Ap1s2, Apex1, App, Appbp2, Araf, Arel1, Por, Arhgap12, Arhgap24, Arhgap6, Arhgef26, Arhgef3, Arid4b, Arsa, Aspg, Atp11c, Atp1b1,
Atp4a, Avl9, Bcl2l2, Bkgd, Bmf, Bmp4, Bmp5, Borcs5, Brd10, Bscl2, C1galt1, C2cd2l, Ca3, Cadm4, Casp8ap2, Casp9, Cavin3, Cbll1, Ccdc25, Ccdc50, Ccdc59, Ccdc93, Ccpg1, Cd276, Cd38,
Cd53, Cd99, Cdc42ep3, Cdca8, Cdh13, Cdh2, Cdk12, Cebpg, Cebpz, Cenpw, Cfl2, Chac2, Chd1, Chic1, Chrna7, Cldn10, Clec14a, Cndp2, Cnksr1, Cnot7, Cobll1, Col13a1, Cpap, Crebrf, Crebzf,
Crem, Crppa, Cryz, Ctdspl2, Cxcl13, Cyp19a1, Cyp1a1, Cyp1a2, Cyp26b1, Cyp2s1, Cyp3a23-3a1, Cyp4a1, Cyp7a1, Cyp8b1, Dab1, Dbt, Dcp2, Dcun1d2, Ddx17, Ddx52, Dipk2a, Dlc1, Dlgap1, Dmac2l, Dtymk,
Dusp6, Dyrk2, Ebag9, Ecscr, Eea1, Efr3a, Ehhadh, Eif2b5, Eif3a, Elapor1, Elf2, Elovl2, Epb41l5, Ephx1, Ephx2, Erbin, Etfbkmt, Etl4, Fahd1, Fam117b, Fam13a, Fam149a, Fan1, Fbxo21, Fbxo33,
Fbxw7, Fcrla, Fgf23, Fkbp5, Fmo1, Foxc1, Foxh1, Foxn3, Foxo1, Frmd6, Fundc1, Fyb1, Fyn, Fyttd1, Fzd1, Gabrd, Gabrg1, Gadl1, Gale, Ggnbp2, Ghrl, Gls2, Glyctk, GM20498, GM44505,
Gmcl1, Gpbp1, Gpr146, Grhl1, Gsta3, Gsta4, Gstm3, Gstt3, Gucy1b1, H2AW, H6pd, Hace1, Hebp2, Heca, Hecw2, Herpud1, Hes1, Hipk3, Hm13, Hook1, Hoxd4, Hsd3b7, Htatip2, Hyal3, Hycc2,
Icoslg, Id4, Ifnar1, Ikzf5, Il15, Il6r, Incenp, Inhba, Inhbb, Inhbc, Ints6l, Irak1bp1, Isg20, Itgav, Itpr3, Itsn2, Ivns1abp, Jam2, Jmjd1c, Kcnh5, Kdm1b, Kdm7a, Kdr, Kif11, Kif16b,
Kif5c, Kin, Klf15, Klhl24, Klhl7, Kng2, Krt5, Lama2, Larp1b, Lgalsl, Lig3, Lig4, Lilra5, Lim2, Lin28a, Lmnb1, LOC102546400, LOC102546572, LOC102554026, LOC102555109, LOC102555644, LOC102557498, LOC134484068, LOC684841, Lox,
Lrfn1, Ltn1, Lurap1l, Mafb, Magee1, Mamdc2, Maml2, Matn1, Mbtd1, Mcu, Mdfic, Me1, Med4, Mef2a, Mertk, Mesd, Mfsd2a, Mgst2, Mmgt1, Mmut, Morc3, Myo16, Mysm1, N4bp2, Nacc2,
Nampt, Ncald, Nectin3, Nemf, Nfe2, Nfe2l2, Nfil3, Nfkbiz, Cbfb, Nim1k, Nlk, Nmnat3, Nptxr, Nqo1, Nrbp2, Nrep, Nsd3, Ntrk1, Obi1, Olr59, Onecut2, Oplah, Or6f2, Osbpl8, P2ry1,
P2ry14, P2ry2, Pak1ip1, Pals2, Paqr9, Pck1, Pcmtd2, Pdcd4, Pds5b, Pdzk1ip1, Pdzrn3, Penk, Pex11a, Phf14, Phf20l1, Phgdh, Phlpp1, Pik3c2a, Pkp4, Plin2, Plin3, Plpp3, Pmepa1, Pnisr, Pnn,
Ppp4r2, Prkacb, Proser2, Prpf4b, PRSS43, Psd3, Psip1, Psme1, Ptprj, Pum2, Pxk, Pxmp4, Pygm, Qrich2, Rab14, Rab30, Rab35, Rab6b, Rabgap1, Rapgef4, Rasl10a, Rb1, Rb1cc1, Rbms3, Rcan2,
Rchy1, Rcsd1, Rdx, Reep2, Reps2, Retreg1, Rev3l, RGD1559600, Rgs4, Rhobtb1, Rhpn2, Ripk2, Rmdn2, Rnase4, Rnf141, Rnf169, Rnft2, Rnpc3, Rsad2, Rsbn1, Rsf1, Rsrp1, Rufy3, Sct, Scyl3,
Sdf2l1, Sds, Selenop, Sema3g, Senp7, Serinc5, Serpine2, Sgms1, Sgpl1, Sh3bgrl, Sh3bp5, Siglecf, Slc13a4, Slc16a10, Slc16a6, Slc17a2, Slc22a23, Slc22a4, Slc25a23, Slc25a46, Slc30a7, Slc35a3, Slc35f6, Slc46a3, Slc4a4,
Slc5a2, Slc6a13, Slc7a3, Slco1a1, Slco1a6, Slco2a1, Smad3, Smad7, Smc5, Smoc1, Smpd3, Snapc3, Snapc5, Snx10, Sostdc1, Sowahc, Spast, Spink1, Sri, Srxn1, St3gal1, Stac3, Stard10, Stbd1, Stk35,
Sumf1, Syf2, Syngr3, Syt11, Syt17, Tacr1, Tada1, Tbc1d23, Tbl1x, Tbpl1, Tcp11l2, Terf2, Tet3, Tex30, Tfec, Tfrc, Thrb, TIC1, Tle1, Tlk1, Tlr8, Tm9sf3, Tmcc2, Tmem106b, Tmem127,
Tmem38b, Tmem50b, Tnfaip8, Top1, Tpr, Trappc6b, Trarg1, Trmt44, Trpm7, Tsc1, Tsc22d3, Tspan9, Tulp2, Tyrp1, Tyw1, Ube2d1, Ube2q2, Ube2t, Ubl4a, Ubn1, Ugt2b1, Ugt2b34l1, Umod, Upp1, Usf3,
Uts2b, Vav2, Vil1, Vopp1, Vps26b, Vwa8, Wasl, Wnt2b, Wsb1, Wwp1, Xiap, Zbtb11, Zbtb18, Zbtb35, Zbtb38, Zcchc24, Zcrb1, Zfhx4, Zfp148, Zfp207, Zfp292, Zfp354a, Zfp512b, Zfp575, Zfp68,
Zfp958l1, Zhx1, Zmym2, Znrf3, Zscan12, Zwint
